# RAG2

Organism: Homo sapiens
Source: Harmonizome dataset LINCS L1000 CMAP CRISPR Knockout Consensus Signatures
Set type: gene perturbation
Association: gene-gene associations by differential expression of gene A following perturbation of gene B
Measurement: gene expression by L1000 assay

recombination activating gene 2. This gene encodes a protein that is involved in the initiation of V(D)J recombination during B and T cell development. This protein forms a complex with the product of the adjacent recombination activating gene 1, and this complex can form double-strand breaks by cleaving DNA at conserved recombination signal sequences. The recombination activating gene 1 component is thought to contain most of the catalytic activity, while the N-terminal of the recombination activating gene 2 component is thought to form a six-bladed propeller in the active core that serves as a binding scaffold for the tight association of the complex with DNA. A C-terminal plant homeodomain finger-like motif in this protein is necessary for interactions with chromatin components, specifically with histone H3 that is trimethylated at lysine 4. Mutations in this gene cause Omenn syndrome, a form of severe combined immunodeficiency associated with autoimmune-like symptoms. [provided by RefSeq, Jul 2008] (NCBI Entrez Gene Database, 5897)

Increased expression (248):
AGR2, PMP22, APOD, NEAT1, MAP7, GNA11, NNMT, LTBP2, TPSAB1, PLAAT3, FABP4, COMP, HOXC6, CXCL9, PRKCZ, EFNB2, AMDHD2, ARHGAP29, MMP1, SLC20A1, NOTCH2, GNG11, MYO5C, CCL19, KRT7,
ALDH1A1, SMC1A, TNS3, COL6A2, MTCL1, F13A1, PDGFRL, CRISPLD2, ACSL1, STK26, DOCK9, SKIC2, SLIT2, MAGED1, SYNM, KANK2, TCF4, COL15A1, EML3, KANK1, SNRNP70, MYO6, MET, ELK3, TRIO,
TGM2, PLXND1, GOLGA8A, DDX3X, HES1, OSR2, MAGEA3, BTBD3, RIN2, CLGN, COL16A1, AKAP8L, MFHAS1, NBPF10, TCIM, ASPN, TSPAN13, LAMA5, LGR5, IRS2, LAMB2, FASN, ETS2, LUC7L3, MYH11,
SH3BP4, PLTP, ADAMTS1, MPRIP, DPT, PRSS3, STK25, PPP3CA, CROCCP2, MOK, ADIRF, CCL18, ATP1B1, FBLN1, NXN, PROCR, SUSD6, FIS1, AKR1C3, CCL8, OLFML2B, ANKRD10, ACSL3, JMJD6, ITPR3,
PPARG, AEBP1, TGFB1I1, RNF6, PNISR, TSPAN4, FBLN2, ELOVL5, HMGCS1, VPS13C, ZBTB18, PLCB3, CILP, IRS1, TNK2, DUSP7, HSD17B2, ETNK1, LSS, MIR22HG, NOTCH2NLA, MRPS30, ERG, RAMP1, INPP4B,
DDX39A, SMAD7, NUDT9, ELAC2, COL14A1, KRAS, H2BC12, SIDT2, SIK1, AGAP1, CXCL13, SLC19A2, EDRF1, CTSK, ARGLU1, DNMT1, PLEC, PXDC1, MMP7, MICALL1, PILRB, C1S, KRT17, SOX9, BMI1,
GLA, ATP13A1, DYNLL1, CD163, INPP5A, NAA15, PIEZO1, CCDC92, CRY1, SFRP4, TBX3, CLDN1, DNAJA3, GAS6, TPD52, GOLIM4, PLA2G2A, PDE4DIP, MTMR1, UBA1, SYNE1, MYC, DAPK1, USP22, KLC1,
LRPAP1, KRT14, SLCO4A1, TOB1, LUM, KCTD5, ACADVL, CCL2, PIP, FNDC3B, PRRC2C, TNFAIP2, COL4A2, XIC, MFAP5, CCNL2, UBE2S, ZZEF1, WDR13, USP48, KIAA0930, PLPP1, NDUFV1, EIF3B, ACKR1,
SLC29A1, AKR1B1, RPS6KA5, ANKRD11, RAPSN, CCND1, GGA1, ZMIZ1, SRRT, GOLGA4, MITF, MFAP4, ENTPD4, ARID4B, AXL, PLAAT4, SERPING1, C1R, CHD4, ATG2A, SLTM, SMARCA4, DVL1, MTUS1, UBR4,
P4HTM, ACTN4, UPF3A, ITGB5, LIPG, MGLL, SFRP1, TBCD, IGHMBP2, GAS1, FAM13A, DHX15, OTUD3, DPP4, ISLR, MAPK8IP3, HNRNPR, FADS1, DUSP6, PDPK1, PDLIM4, LAMC1, FYN

Decreased expression (250):
COG7, MAL, EIF1AY, NEBL, PEG3, CAMK2N1, CRABP2, HBB, DLK1, GPR65, RCBTB2, PADI2, ALOX5AP, KDM5D, MEN1, RPS4Y1, ARID4A, CA2, BEX1, NELL2, GDI2, TUBB2A, CSTA, SLC2A3, TREM1,
TUBB2B, TARBP1, TPM4, NPIPB3, DENND1B, AOC1, TRMT2B, RNASE6, BBOX1, DOK5, HSD11B2, PRKCQ, SCGB2A1, CA12, GAP43, CEMIP, SSBP2, GYPC, PPBP, CEP15, PAK1, GNA13, RNF125, C1orf54, SERPINA1,
AK4, FCGBP, CFI, BPHL, RGS4, GAPDH, GUCY2C, MAP2K6, PGAM1, ADM, CRABP1, MAGT1, RGS10, IFITM1, TOX, CD48, RBM34, ANXA1, ZNF277, NQO2, NPTX2, UQCRC2, ALDH5A1, IL10RB, CPE,
HBD, KIF5C, NPM1, FABP7, RSL1D1, ARMCX2, BANK1, PNMA2, DDX11, PTPRO, S100A7, ID4, CLCA4, SELL, DIRAS3, LCP1, PTPRZ1, NUDT21, FMO4, ADRA2A, OGFOD1, LITAF, RNASET2, HSPD1, GLIPR1,
DEFB1, WFDC1, LSP1, GPM6B, SPINK5, RPL26L1, FCER1A, CLIC1, HAUS4, CLDN10, LAMP3, LPAR6, PTPN22, CCNB1IP1, PHLDA1, SPRR3, SCNN1A, ACOX2, CCNG1, FZD1, ANKS1B, S100A9, ATP5F1C, MRS2, CXADR,
GRB7, AZIN1, ATP6V1D, HILPDA, P3H2, FCN1, PARM1, GATC, COX7A2L, ARPC3, ZNF652, CARHSP1, RARRES2, TMEM176A, GPR183, RAD54B, PLIN3, SMAGP, S100A8, ACAA2, DAZAP2, GCA, BCL11A, UCHL1, PTHLH,
LST1, ATG5, FOLR1, YIPF5, SELENOP, DAXX, PCSK1N, SLC4A1, RBMX, SSR3, STAC, CD200, ADPRM, TOMM20, BHMT, LRRN3, ANKRD13C-DT, RUBCNL, DDX3Y, PECR, CNN2, SNCA, CD86, GALNT6, IFI16,
SELENBP1, EXOC5, PPP1R16B, CFDP1, GASK1B, MRPL19, CLNS1A, EVI2A, SYK, CHI3L1, ABLIM1, KYNU, TADA2A, NTAQ1, ATP1B2, HACD3, LEFTY1, KRT13, ENTPD1, PEA15, SV2A, PSMD4, MSMO1, CLEC2D, MMP12,
ADORA2B, NREP, SALL2, TSPAN31, PITPNC1, KLRB1, DHRS9, SLC47A1, MS4A12, REL, GPSM3, EIF3M, ADAT1, ARPC5, CYP26A1, ZNF44, ABCG2, KLF6, SKAP2, LTA4H, GNAQ, RGCC, TCEA1, PAH, TACSTD2,
ASCL1, PGK1, IFITM3, CREB3L1, SLC16A1, B3GNT2, CUBN, VSNL1, NFATC3, PFDN5, MT1E, MNDA, CLEC4A, PAPSS2, HCK, MT1F, RHOB, CX3CR1, PRIM2, AIF1, RMND1, MT1HL1, CA14, ZNF91, TNFSF10

Link: https://ncbi.nlm.nih.gov/gene/5897
